Gene list: CPC014 HEPG2 6H-BRD-K83972459-10.0
Species: Homo sapiens
Database: Enrichr library LINCS L1000 Chem Pert
Set type: genes differentially expressed after treatment with a drug or compound
Resource: https://clue.io/

Up-regulated or higher (61):
- CBFA2T2 (CBFA2/RUNX1 partner transcriptional co-repressor 2)
- CDC45 (cell division cycle 45)
- FAM174C (family with sequence similarity 174 member C)
- C5 (complement C5)
- CCND2 (cyclin D2)
- ZNF862 (zinc finger protein 862)
- DCTD (dCMP deaminase)
- TRIM13 (tripartite motif containing 13)
- KCNK1 (potassium two pore domain channel subfamily K member 1)
- CLASP2 (cytoplasmic linker associated protein 2)
- DHRS12 (dehydrogenase/reductase 12)
- CRYGC (crystallin gamma C)
- ELP4 (elongator acetyltransferase complex subunit 4)
- C6orf62 (chromosome 6 open reading frame 62)
- P4HA2 (prolyl 4-hydroxylase subunit alpha 2)
- LOC440434
- FXYD5 (FXYD domain containing ion transport regulator 5)
- TAF1A (TATA-box binding protein associated factor, RNA polymerase I subunit A)
- PPP1R17 (protein phosphatase 1 regulatory subunit 17)
- ARHGAP28 (Rho GTPase activating protein 28)
- SPACA9 (sperm acrosome associated 9)
- ABI3BP (ABI family member 3 binding protein)
- MEAK7 (MTOR associated protein MEAK7)
- PKP3 (plakophilin 3)
- CLPX (caseinolytic mitochondrial matrix peptidase chaperone subunit X)
- PNP (purine nucleoside phosphorylase)
- ZNF83 (zinc finger protein 83)
- HCG4 (HLA complex group 4)
- CLCN4 (Cl-/H+ antiporter 4)
- NAXD (NAD(P)HX dehydratase)
- CLCN7 (Cl-/H+ antiporter 7)
- ZNF821 (zinc finger protein 821)
- CALD1 (caldesmon 1)
- DYRK2 (dual specificity tyrosine phosphorylation regulated kinase 2)
- CYP2A7 (cytochrome P450 family 2 subfamily A member 7)
- ABI2 (abl interactor 2)
- CA12 (carbonic anhydrase 12)
- CHRDL1 (chordin like 1)
- BAP1 (BRCA1 associated deubiquitinase 1)
- AURKA (aurora kinase A)
- BCL7C (BAF chromatin remodeling complex subunit BCL7C)
- GZMH (granzyme H)
- LSM14A (LSM14A mRNA processing body assembly factor)
- BAX (BCL2 associated X, apoptosis regulator)
- GNB5 (G protein subunit beta 5)
- ANKRD10 (ankyrin repeat domain 10)
- CDS2 (CDP-diacylglycerol synthase 2)
- CASP6 (caspase 6)
- GNAI3 (G protein subunit alpha i3)
- EEF1D (eukaryotic translation elongation factor 1 delta)
- FRS2 (fibroblast growth factor receptor substrate 2)
- FN1 (fibronectin 1)
- ZNF91 (zinc finger protein 91)
- MBNL1 (muscleblind like splicing regulator 1)
- DSG2 (desmoglein 2)
- ODR4 (odr-4 GPCR localization factor homolog)
- COL18A1 (collagen type XVIII alpha 1 chain)
- ANKRD17 (ankyrin repeat domain 17)
- GRIN2A (glutamate ionotropic receptor NMDA type subunit 2A)
- CRYGA (crystallin gamma A)
- ACO2 (aconitase 2)

Down-regulated or lower (31):
- ATP5MJ (ATP synthase membrane subunit j)
- NOLC1 (nucleolar and coiled-body phosphoprotein 1)
- AGER (advanced glycosylation end-product specific receptor)
- ACTL7A (actin like 7A)
- HLA-DRA (major histocompatibility complex, class II, DR alpha)
- KDM4B (lysine demethylase 4B)
- NMT1 (N-myristoyltransferase 1)
- ZNF787 (zinc finger protein 787)
- ZNHIT3 (zinc finger HIT-type containing 3)
- XK (X-linked Kx blood group antigen, Kell and VPS13A binding protein)
- CAPN1 (calpain 1)
- CPSF7 (cleavage and polyadenylation specific factor 7)
- WNT6 (Wnt family member 6)
- SATB1 (SATB homeobox 1)
- RPAP1 (RNA polymerase II associated protein 1)
- ATP6V1D (ATPase H+ transporting V1 subunit D)
- TIMM9 (translocase of inner mitochondrial membrane 9)
- TNPO2 (transportin 2)
- EIF5A (eukaryotic translation initiation factor 5A)
- NOC2L (NOC2 like nucleolar associated transcriptional repressor)
- LINC00472 (long independently transcribed non-coding RNA 472)
- BEX4 (brain expressed X-linked 4)
- YRDC (yrdC N6-threonylcarbamoyltransferase domain containing)
- AURKA (aurora kinase A)
- GNB1L (G protein subunit beta 1 like)
- CXCL2 (C-X-C motif chemokine ligand 2)
- CACNA1I (calcium voltage-gated channel subunit alpha1 I)
- ZSCAN12 (zinc finger and SCAN domain containing 12)
- TCERG1 (transcription elongation regulator 1)
- RASSF2 (Ras association domain family member 2)
- NRP1 (neuropilin 1)
